CXCR7 knockdown 96h A375
Homo sapiens, Enrichr library L1000 Kinase and GPCR Perturbations

Set type: genes differentially expressed after knockdown, knockout, mutation or overexpression of the named gene
Resource: https://clue.io/

Up-regulated or higher (300):
GABRR2 FHIP2B SOAT2 SOX9 ESPL1 IRF4 KLHL22 KIR2DS2 CSNK1G1 PPIP5K1 TRIM23 SLC8A1 SIPA1L3 TBL3 RPS2P45 PDPR FAM153A KIAA0509 PCDH12 CHEK2 RPL37 STMN3 CGRRF1 RPL37A TMEM74B
KCNA4 FANCC STARD13 CCDC92 PDIA3 ACOX1 RPL6 TCEA2 RBMX2 IZUMO4 CFDP1 TEX2 ATG3 SIGLEC6 RGS12 CGA KIR2DL4 FOXO4 COQ8A HTR1A DNAJA4 SLC24A2 ZNF142 DSN1 DST
EXTL3 FAS ZSWIM1 PRKAA2 PTPN14 CT62 CES1P1 CCDC9 RIMS2 CADM3 PEX16 CCDC70 OCLM HERC1 TSKS GDF9 TMEM212 ASCL1 CYP27A1 ZNF428 CHRM4 CCT8 FAM20B RANBP1 TAS2R4
MFAP5 RPS6KB2 ATP6V1C1 KXD1 MEAF6 RPA4 RMND5B GRM3 KLHL29 BCAP29 PIPOX FAM215A IGKV1-5 KIR3DX1 SIK2 SPIN1 P4HTM VIPAS39 NPAP1 KDM4D MAP4K5 POLA2 ZNF79 FOXD2 DALRD3
NYX SSBP2 RDH8 SIRT6 HYDIN TSPY1 MYO5C TDRD12 LPIN1 ZNF280B MAMLD1 DCLRE1B C10orf88 CSNK1A1 RGSL1 DHRS7B POGLUT1 MYO9A KCNJ10 GPR137 ELP6 VPS53 ELOVL5 MED31 DSCC1
LOC57399 SOCS7 NENF ARIH2 CLPX PRKAG2 LAGE3 NELL1 PLA2G10 ZNF814 ISG20 ATF6 AGFG2 OR6A2 MRPL57 ARID3A DAB1 LENEP TYK2 FAM182B ANGEL1 PHACTR2 IL1RAPL2 IL9R KIR2DL2
RPAIN AIMP2 VAV3 SPINK4 PPP1R9A PSG11 OSTM1 IFT38 MMP14 CACFD1 FRMD1 HLX ACRV1 DMC1 HS6ST1 DISC1 ATP1B2 DNM2 SLC4A5 ENOX2 UBE2K TBX2 TSLIG2 RGN ENTPD5
COMMD4 MEX3C CYRIB EIF3E LAMA3 ZNF329 ARMC7 CDCA4 ACTL7B GBX1 SMCP NR6A1 WIF1 EPCIP AARSD1 NR0B2 AP5S1 SDC2 ARHGEF17 NDUFS6 SLC1A6 TF NEUROG3 CFAP74 PAPOLA
PARP2 RPL14 NUDT7 EPN2 KLHL28 NME5 ECSIT AGPAT3 RXRB HNRNPA3P1 PRKAR2A MRPL41 CENPN DTNB GART COLQ GSN-AS1 CC2D2B FEM1B CDK16 DCAF4 RAB4B SEPTIN4 DYM HOXB8
THRA WSCD2 EIF2S1 ANOS1 PPP2R2B RPL23AP32 RGS11 TRAPPC13 ATXN8OS PAX1 MYL12A MCOLN1 PRM1 CD209 FAM216A FSCN1 AURKAIP1 TONSL SLC5A7 TAS2R16 DLGAP4 E2F4 CDK5R1 PIK3IP1 EEF1AKMT2
STXBP5L ADAM20 ZC3H7B ALDH1L1 VCX2 GALK2 SINHCAF CEACAM8 FBXL15 EIF4A1 OXLD1 FLII HAP1 DOCK6 CCIN F10 DOCK3 LAMC2 LOC100131510 P2RX2 GPR63 DENND2A SPATA7 MYO1C DUSP22
GABRB1 LSM12 ZNF556 ASCL3 CDH4 HEXA PIGL AURKC MAPK8 GLB1L RPLP2 KCNC2 PGAM1 POFUT1 CDK5RAP2 SETD3 ULK4 PPIE PKD1 DNAH17 DAGLA HOOK2 E2F2 PPCDC ACTL7A

Down-regulated or lower (300):
ABHD17B, ACADVL, ACP1, ADAM2, ADGRA2, ADGRE3, ADRA1A, AGTR2, AHDC1, AKAP8, ANP32CP, AP1G1, AP1S2, APOBR, AR, ARFGAP2, ARFIP2, ASIP, ASMT, ATP8B3, ATXN10, ATXN7L1, AZGP1P1, AZI2, B3GALT2,
BCL2L10, BDKRB2, BIRC7, BMP10, BRD7, BTC, BTG2, C11orf58, C5, C8orf44, C8ORF60, CA5BP1, CAPN1, CAPN9, CAT, CCAR2, CCDC134, CCL27, CD4, CDH18, CEP104, CEP97, CFAP298, CLEC16A, CLEC1B,
CLSPN, COBLL1, COL14A1, COTL1, CTNNA2, CTSL, CWH43, DDX23, DGCR11, DGKZ, DKK3, DLEU1, DNAJC4, EFNA2, EML1, EXOSC4, F2RL3, FBP1, FBXL18, FBXW10B, FCAR, FCN2, FETUB, FGF16, FGF23,
FGFR2, FMNL1, FRMD4B, FTL, G6PC3, GAPVD1, GAS8-AS1, GATA2, GCHFR, GDF15, GFPT2, GGA2, GHRH, GLE1, GLG1, GNA11, GNL3LP1, GOLGA8G, GRHPR, GRM8, GTF3C2, GTPBP10, GUCA1A, GUCY2F, HGC6.3,
HGSNAT, HIF1A, HMGN5, HOXC5, HROB, HSD11B2, HTR7, IFNA10, IFNA8, IFT70A, IL1RAPL1, INSL4, IPPK, ITFG2, ITPR2, JAK3, JMJD6, JMJD7, KCNA10, KCND3, KCNH1, KCNJ3, KCNK13, KCTD2, KIAA0513,
KIAA1654, KIF24, KIFBP, KLHL1, KLHL7, KRT35, KRT83, LAD1, LDHB, LILRA5, LINC03124, LOC284244, LSG1, MAG, MAGEB3, MAGEC1, MAN1A2, MAN1B1, MAP2K7, MAP3K13, MAP3K9, MAPK4, MAPK7, MASP1, MBL1P,
MEA1, MED17, MED8, METTL17, MFSD6, MIR622, MORC3, MR1, MRM1, MRPS12, MUC13, MYCT1, N4BP2L2-IT2, NAA16, NDST3, NEMP1, NGDN, NHLH2, NKX2-1, NOL8, NPEPL1, NR2E3, NRSN2, NVL, OCM2,
OLR1, ONECUT1, OR2F1, OTUB1, P2RX3, PAFAH2, PARD6B, PARN, PAX2, PAX4, PBOV1, PCDHGA11, PCK2, PDE1C, PDE6A, PDGFB, PECR, PGRMC1, PIERCE1, PIGK, PLA2G2D, PLA2G2E, PLAA, PLD1, PLSCR1,
PNPO, POLR2K, POLR3F, POU2F3, PPBPP2, PPP1R11, PRDM5, PRKCA, PRKCI, PRSS21, PTCD1, R3HCC1L, RAMP3, RECQL5, RERE, RIPK4, RND3, RNFT1, RNPEPL1, RPL13, RPL27, RPL9, RPS15, RPS15A, RPS17,
RRH, RTL8A, S100A13, SARDH, SARS2, SAYSD1, SCEL, SCRN3, SECTM1, SELENBP1, SEMA3D, SIGLEC7, SIGLEC8, SIKE1, SIRPB1, SIX5, SLC30A4, SMAD5-AS1, SMC3, SNTG2, SORT1, SOSTDC1, SOX1, SPAG8, SPTLC1,
SSBP1, STX6, SUOX, TACR3, TAPT1, TAS2R7, TBC1D16, TDRD3, TES, TGFB1, TGFBI, THAP11, THPO, TKT, TM9SF1, TMCO1, TMEM230, TMEM50A, TMEM8B, TMPRSS11E, TNFRSF10D, TNFRSF17, TNFRSF21, TRAPPC14, TRD,
TREM1, TREM2, TRIM45, TRMO, TRMT1, TRNAU1AP, TTC3, TXLNG, TXNDC9, UBA2, UBA5, UBIAD1, USP10, USP15, VHL, VPS11, WASHC3, WEE1, YTHDC1, ZIC4, ZKSCAN7, ZNF180, ZNF268, ZNF41, ZNF639
